# GSE211983 0 V 2 NICOTINE MOUSE

Organism: Mus musculus
Source: Enrichr library RummaGEO DrugPerturbations 2025
Set type: genes differentially expressed after treatment with a drug or compound
Resource: https://rummageo.com/

Up-regulated or higher (1333):
Abat, Abca1, Abca9, Abcc3, Abcc4, Abcg2, Abhd3, Abhd4, Abi3, Abtb2, Acadm, Acadvl, Acox1, Acox3, Acsl3, Actg2, Adam15, Adam17, Adamts2, Adamts1, Adamtsl3, Adamtsl4, Adcy7, Adcyap1r1, Adgra2,
Adgre1, Adgrg1, Adipor1, Adk, Adora3, Adra1b, Aebp1, Agmat, Agtrap, Aif1, Akip1, Akna, Aldh16a1, Aldh1l2, Aldh3b1, Aldh7a1, Aldoc, Alk, Alx4, Amdhd2, Amn, Ampd3, Amph, Angpt1, Ankrd13a,
Anks1, Anp32a, Anxa1, Anxa2, Anxa3, Anxa4, Apbb1ip, Apcdd1, Apobec1, APOBEC3H, Apobr, Apoc1, Apoc2, Apod, Apoe, Aprt, Aqp4, Arap1, Arhgap12, Arhgap18, Arhgap19, Arhgap30, Arhgap45, Arhgap9, Arhgdib,
Arhgef15, Arhgef16, Arhgef19, Arhgef26, Arid5a, Arl11, Arl5c, Arpc1b, Arpc5, Dok1, As3mt, Asap3, Asb10, Ascl1, Aspg, Asrgl1, Atf1, Atf3, Atox1, Atp13a4, Atp1a4, Atp1b2, Atp1b3, Atp2c2, Atp5mc1,
Atp5mf, Atp6v0d2, Aurkb, Axl, B2m, B3gnt5, B3gnt7, B4galt1, B4galt4, B9d2, Bcam, Bcar3, Bche, Bckdha, Bcl2l11, Bcl3, Bco2, Bfsp2, Bgn, Bicd2, Bin2, Birc2, Blnk, Bloc1s1, Bloc1s3,
Bmf, Bmp2k, Bmp4, Bmpr1b, Bnip2, Bpgm, Btf3, Btg1, Btk, C1qa, C1qb, C1qc, C1qtnf5, C3ar1, C5ar1, Ca13, Ca8, Cald1, Calhm6, Caml, Cand2, Capg, Capn2, Capn3, Capns1,
Card11, Card9, Cavin1, Cavin3, Cbs, Ccdc102a, Ccdc141, Ccdc190, Ccdc3, Ccdc78, Ccdc80, Ccn3, Ccnd3, Cd109, Cd14, Cd151, Cd164, Cd180, Cd22, Cd244a, Cd274, Cd300a, Cd300lb, Cd300lf, Cd33,
Cd37, Cd38, Cd3g, Cd44, Cd48, Cd52, Cd53, Cd5l, Cd63, Cd68, Cd74, Cd81, Cd82, Cd83, Cd84, Cd86, Cd9, Cdc42ep1, Cdc42ep4, Cdc42ep5, Cdh5, Cdk4, Cdkn1a, Cebpa, Cenpa,
Cep85, Cerk, Cers2, Cfap298, Cfh, Cflar, Cgnl1, Chek2, Chga, Chgb, Chi3l1, Chmp5, Chpt1, Chst11, Cldn10, Cldn5, Clec4d, Clec5a, Clec7a, Clic1, Cltb, Cltrn, Clu, Cmbl, Cmklr1,
Cmtm5, Cmtm6, Cndp2, Cnn2, Cnn3, Col11a2, Col1a1, Col1a2, Col3a1, Col4a1, Col4a2, Col5a2, Col9a2, Col9a3, Colec12, Comt, Copz2, Coro1b, Cotl1, Cox15, Cp, Cpe, Cpne2, Cpq, Cpt1a,
Crb2, Creb3l2, Creg1, Crh, Crtac1, Cryab, Csf1, Csf1r, Csf2rb, Csf3r, Csrp1, Cst7, Ctdsp1, Ctnna1, Ctsa, Ctsb, Ctsc, Ctsd, Ctse, Ctsh, Ctsl, Ctso, Ctss, Ctsz, Cx3cr1,
Cxcl14, Cxcl16, Cyb5r1, Cyba, Cybb, Cybrd1, Cyfip1, Cyp1b1, CYP21A2, Cyp26b1, Cyp4v3, Cyth4, Daam2, Dab2, Dbi, Dbndd2, Dbnl, Dcaf4, Dcdc2a, Dclre1b, Ddah1, Ddhd1, Ddit3, Ddr1, Ddr2,
Degs1, Degs2, Dennd1c, Dennd2b, Dera, Derl1, Des, Dexi, Dhrs3, Diras1, Disp3, Dlx1, Dmkn, Dnaaf6, Dnai2, Dnajb2, Dnase1l1, Dnase2a, Dnm2, Dock2, Dock6, Dock8, Dpagt1, Dpm3, Dpy19l4,
Dpyd, Drc12, Drc2, Drc5, Drd4, Dse, Dtl, Dtna, Dusp16, Ebi3, Ecel1, Ech1, Eci2, Ecm1, Ecm2, Ecrg4, Edem1, Eef1a1, Efcab6, Efemp1, Efemp2, Efhc1, Efhd2, Efna1, Egfr,
Ehd3, Ehd4, Lbp, Eif2ak3, Elf4, Elfn1, Elmod3, Elovl5, Emilin1, Eml3, Emp2, Emp3, Endog, Enox1, Ensa, Entpd1, Entpd2, Epb41l2, Ephb4, Ephx2, Esr1, Etfdh, Etv3l, Evi2a, Evi2b,
Eya1, Eya2, F2rl2, Fads2, Fam107a, Fam114a1, Fam114a2, Fam167a, Fam20a, Fam89b, Fasn, Fat1, Fblim1, Fbln7, Fbxo4, Fbxo46, Fcer1g, FCGR1A, Fcgrt, Fcrl2, Fermt3, Fes, Fgd2, Fgd3, Fgf1,
Fgfr1, Fgfr3, Fgfrl1, Fgl2, Fgr, Fli1, Flnc, Fmnl3, Fmo4, Fmod, Fn1, Fnbp1l, Fnta, Foxj1, Frmd4a, Frmd8, Frrs1, Fstl5, FTL, Fuca1, Fuca2, Fuom, Fxyd1, Fyb1, Fzd8,
G6pdx, Gabarap, Gadd45g, Gadl1, Gal3st4, Galc, Galnt10, Galnt14, Gamt, Ganab, Garin5a, Gas6, Gbgt1, Gdpd2, Gdpd5, Gfap, Gfra1, Ggta1, Ginm1, Gins1, Gja1, Gjb2, Gjb6, Gldn, Gli1,
Gli2, Glipr2, Glmp, Glra1, Glt8d1, Gltp, Glud1, Gm2a, Gmip, Gmnn, Gmppb, Gna12, Gna13, Gna15, Gnai2, Gnai3, Gng3, Gng5, Gngt2, Gnpda1, Gns, Golga4, Golm1, Golph3l, Gpam,
Gpld1, Gpnmb, Gpr137b, Gpr139, Gpr161, Gpr179, Gpr183, Gpr34, Gpr37l1, Gpr65, Gpr83, Gprc5b, Gprc5c, Gpsm3, Gpx1, Gpx7, Grem2, Grin2c, Grn, Gsap, Gsn, Gusb, Gypc, H1f2, H2aj,
Hacd2, Hacd4, Hacl1, Hadh, Hadha, Hadhb, Havcr2, Hcar2, Hck, Hcls1, Heatr5a, Hepacam, Hexa, Hexb, Hfe, Hhatl, Hhex, Hk2, Hk3, HLA-DQA1, Hmgn1, Hmox1, Hoxd10, Hpgds, Hpse,
Hs3st1, Hsd11b1, Hsd17b10, Hsd17b11, Hspb1, Hspb6, Hspb8, Htra1, Htra3, Htra4, Hvcn1, Dap, Icam1, Icosl, Ide, Idh1, Idua, Ifi30, Ifi35, Ifnar2, Igf1, Igfbp5, Igfbp7, Iglon5, Igsf1,
Igsf11, Igsf6, Igsf9, Ikzf1, Il10ra, Il10rb, Il13ra1, Il13ra2, Il1r1, Il21r, Il22ra1, Il2rg, Il33, Il4ra, Il5ra, Il6ra, Il6st, Inhba, Inpp5d, Inpp5k, Invs, Irag2, Irak3, Irak4, Irf5,
Irf8, Isyna1, Itga11, Itga5, Itga6, Itga7, Itga9, Itgal, Itgam, Itgax, Itgb1, Itgb2, Itgb5, Itih3, Itm2b, Itpk1, Itpkb, Itprid2, Itpripl2, Jak3, Josd2, Jun, Kank2, Kat2b, Kcna6,
Kcne5, Kcng4, Elk3, Elk1, Kcnip3, Kcnj10, Kcnj2, Kctd12, Kctd5, Keap1, KIAA2012, Klhl2, Klhl6, Kntc1, Kremen1, Kxd1, Lacc1, Lag3, Lamb1, Lamc1, Lamp1, Lamp2, Lamtor4, Lap3, Laptm4a, Laptm5,
Layn, Lbh, Lcat, Lcmt2, Lcn2, Lcp2, Lfng, Lgals1, Lgals3, Lgals3bp, Lgals9, Lgi4, Lgmn, Lhfpl2, Limch1, Limk2, Lipa, Lipe, Lipg, Liph, Tbx1, Litaf, Lix1, Lmo2, Lox, Loxl3,
Lpcat1, Lpcat2, Lpcat3, Lpl, Lpxn, Sap25, Lrig1, Lrp10, Lrrc2, Ltbr, Lxn, Ly86, Ly9, Lyn, M6pr, Macroh2a1, Mafb, Magt1, Mamdc2, Maml2, Man1c1, Man2b1, Man2b2, Map3k19, Map3k20,
Mapkapk2, Mapkapk3, Marchf11, Mcm3, Mcoln3, Mdk, Med22, Medag, Metrn, Mettl26, Mfap5, Mfng, Mfsd1, Mgp, Mgst1, Micall2, Milr1, Mindy1, Mip, Mknk1, Mlc1, Mllt11, Mlph, Mlxipl, Mmd2,
Mmp14, Mmp8, Mmut, Mob3a, Mpst, Mpzl1, Mr1, Mrap, Mrc1, Mrc2, Mrpl17, Msn, Msrb1, Msx1, Mt3, Psap, Mtdh, Mtmr10, Mtmr11, Mtnr1b, Mtus1, Mvp, Mybbp1a, Myh15, Myh9,
Myl6, Mylip, Myo10, Myo1e, Myo1f, Myo1g, Myzap, Naaa, Naca, Nadk, Nadk2, Naga, Naglu, Nagpa, Naprt, Ncf1, Ncf2, Ncf4, Nckap1l, Ncoa4, Nde1, Ndfip2, Ndrg1, Ndrg2, Necab1,
Necab2, Necap2, Nectin4, Nek5, Nek6, Neurl3, Nfam1, Nfe2l2, Nfkb1, Nfkb2, Nfya, Nherf1, Niban2, Ninj1, Nkain1, Nkain4, Nmnat3, Nmral1, Nnat, Nnt, Myc, Nos3, Notch1, Npas1, Npas3,
Npc2, Npepl1, Nptx2, Nqo1, Nqo2, Nr1h3, Nr2f2, Tec, Nrep, Nrp1, Ntn1, Ntsr2, Nucb1, Nudt9, Nxn, Oat, Odad1, Ogdhl, Ogfr, Ogn, Olfm4, Olfml3, Olig1, Oma1, Opn1sw,
Or4k5, Osbpl11, Osmr, Ost4, Ostf1, Oxld1, P2rx4, P2ry13, P2ry6, P3h2, P4hb, Pabpc1, Pacsin3, Padi2, Pak2, Pald1, Paqr4, Paqr6, Pard3, Parp14, Parp3, Parvb, Parvg, Pbxip1, Pcdhgc3,
Pcolce, Pcolce2, Pcsk6, Pctp, Pdcd1, Pdgfrb, Pdlim1, Pdlim2, Pdlim4, Pdlim5, Pdpn, Pdyn, Pea15a, Pecam1, Peg10, Pfkfb4, Pgd, Pgghg, Pgpep1, Phb1, Phkg1, Phyhd1, Pierce1, Pierce2, Piezo2,
Pih1d1, Pik3ap1, Pik3cg, Pik3ip1, Pik3r1, Pik3r3, Pik3r6, Pip5kl1, Pla2g15, Pla2g4a, Pla2g7, Plac8, Plat, Plau, Plaur, Plcb3, Plcd4, Plce1, Plcg2, Pld2, Pld4, Plek, Plekha2, Plekhd1, Plekhg1,
Plekho2, Plgrkt, Plin2, Plin3, Plod1, Plod3, Plpp2, Plpp3, Plpp4, Plscr2, Plscr4, Plxdc2, Plxnb1, Plxnb2, Pnpla7, Pnpo, Pnrc2, Poc1b, Podxl, Pold4, Pon2, Pon3, Ppfia4, Ppm1h, Ppp1r14a,
Ppp1r18, Ppp1r3b, Ppp2r5a, Ppt1, Praf2, Prdx1, Prdx3, Prdx5, Prex2, Prg4, Prkag2, Prkd2, Prnp, Prodh, Pros1, Cap1, Psat1, Psd2, Psd4, Psma1, Psmb8, Psmb9, Ptafr, Ptbp1, Ptges,
Ptgr1, Ptgs1, Ptpn18, Ptpn5, Ptpn6, Ptprc, Ptprm, Pttg1ip, Pvalb, Pxdc1, Pmp22, Tns1, Pygb, Qdpr, Rab13, Rab26, Rab31, Rab32, Rab36, Rab3il1, Rab7b, Rac2, Rad21l, Ralgds, Rapgef3,
Rapsn, Rarres2, Rasa3, Rasa4, Rasal3, Rasgrp3, Rasl10a, Rassf2, Rassf5, Rbm28, Rbm38, Rbm44, Rbp1, Rcbtb2, Rcn2, Rcn3, Rcsd1, Rdm1, Rec8, Reep3, Renbp, Retsat, Rfk, Rftn1, Rftn2,
Rfx2, Rgs10, Rgs13, Rgs2, Rhbdf2, Rhno1, Rhoa, Rhoc, Rhog, Rhoh, Rhoj, Rhou, Rida, Rimbp2, Rin2, Rassf4, Rin3, Rinl, Ripk1, Rlbp1, Rnase4, Rnaseh2c, Zfp36, Rnf180, Rnf181, Rnh1,
Rnpep, Rpl10l, Rpl39, Rplp0, Rpn2, Rps27a, Rps27l, Rras, Rrbp1, Rrp36, Rsad2, Rsph1, Rubcnl, Runx1, Ryk, S100a1, S100a11, S100a13, S100a16, S100a3, S100a4, S100a6, S100b, S1pr3, S1pr4,
Sall1, Sash1, Sash3, Saxo6, Sbno2, Scamp2, Scara3, Scg2, Scg3, Scpep1, Scrg1, Sctr, Sdc4, Sec61a1, Sec61a2, Selenof, Selenon, Selenop, Sema4a, Sema4d, Septin1, Septin2, Serpind1, Serpine1, Serpine2,
Serpinf1, Serpinf2, Serping1, Serpinh1, Sfrp5, Sfxn5, Sgpl1, Spp1, Sgsh, Sh2d3c, Sh2d5, Sh3bgrl3, Sh3bp2, Sh3tc1, Shroom3, Sidt2, Sirt2, Skap2, Slamf8, Slamf9, Slc10a7, Slc11a1, Slc12a7, Slc13a3, Slc14a1,
Slc15a3, Slc15a4, Slc16a10, Slc16a3, Slc1a3, Slc1a4, Slc20a1, Slc25a18, Slc26a1, Slc26a7, Slc29a1, Slc29a3, Slc31a2, Slc35f3, Slc37a2, Slc38a10, Slc38a3, Slc39a12, Slc39a13, Slc39a4, Slc39a7, Slc3a2, Slc40a1, Slc41a1, Slc43a3,
Slc4a7, Slc5a5, Slc6a19, Slc6a8, Slc75a1, Slc7a10, Slc7a11, Slc7a4, Slc7a7, Slc9a2, Sltm, Smc1a, Smim9, Smoc1, Smo, Snap23, Sncaip, Snrpb, Snta1, Snx1, Snx18, Snx5, Snx6, Soat1, Sod3,
Sorbs3, Sorcs2, Xdh, Sowahc, Sparc, Sparcl1, Spata13, Spg21, Spi1, Spidr, Spon1, Spsb4, Spx, Srarp, Srbd1, Srgn, Srp14, Srxn1, Ss18, Ssbp3, Ssr2, St14, St6gal1, St8sia6, Stat3,
Steap3, Stk10, Stom, Strip2, Stx4a, Stxbp3, Suclg2, Sulf1, Sumf2, Syk, Syngr2, Sypl2, Syt8, Tac2, Taf13, Tagln2, Taldo1, Tap2, Tapbp, Tasl, Tax1bp3, Tbx15, Tbxas1, Tcf7l1, Tcf7l2,
Tcirg1, Tcn2, Tead3, Tent5c, Tfeb, Tfec, Tgfb1, Tgfbi, Tgfbr1, Tgfbr2, Tgif1, Tgm1, Thbs1, Thbs2, Themis2, Thsd4, Ticam1, Tie1, Tifab, Timp2, Timp3, Tkt, Tll2, Tln1, Tlr1,
Tlr2, Tlr6, Tlr7, Tlr9, Tmbim6, Tmed10, Tmed2, Tmem106a, Tmem123, Tmem132a, Tmem144, Tmem154, Tmem170, Tmem176a, Tmem176b, Tmem219, Tmem275, Tmem47, Tmem50b, Tmem59, Tmem86a, Tmem87b, Tmem98, Tmsb4x, Tmtc4,
Tnf, Tnfaip2, Tnfaip8, Tnfaip8l2, Tnfrsf1a, Tnfrsf1b, Tnfsf18, Tnfsf8, Tns3, Tom1l2, Tor1aip1, Tor3a, Tor4a, Lcp1, TP53BP2, TP63, Tpcn1, Tpd52l2, Tpm1, Tpm2, Tpp1, Tpra1, Traf1, Tram1, Tram2,
Trem2, Treml2, Trh, Trib3, Trip10, Trnp1, Trpc3, Trpt1, Trpv4, Tsc22d4, Tspan15, Tspan4, Tspan8, Tspan9, Tst, Ttc12, Tuba1c, Twf1, Twsg1, Txnip, Txnl1, Tyrobp, Uap1l1, Uba7, Ubtd1,
Ucma, Ucp2, Umps, Unc45a, Unc93b1, Uros, Usf1, Usp18, Vamp8, Vasp, Vav1, Vav2, Vbp1, Vcam1, Vcl, Vgf, Vim, Vip, Vkorc1, Vmac, Vsir, Vstm4, Vtn, Vwa1, Vwa7,
Wasf2, WASHC2C, Wbp1l, Wdfy4, Wdr45, Wdr91, Wipf1, Wls, Wnt2, Wnt5a, Wnt9b, Wscd1, Wtap, Xkr8, Xpo1, Zc3h10, Zc3h12a, Zc3hav1, Zcwpw1, Zdhhc22, Zfp217, Zfp219, Zfp36l1, Zfp36l2, Zfp385a,
Zhx2, Znrf2, Zscan10, Zwint, Zyx

Down-regulated or lower (1148):
2900026A02Rik, Abcc8, Abcg1, Abhd2, Abi1, Abi2, Acap3, Ackr1, Actr10, Actr2, Actr3b, Adam22, Adam23, Adamts4, Adamtsl2, Adap1, Adar, Adcy2, Adcy6, Add2, Adgrb1, Adgrb3, Adgrl1, Adgrl2, Adra2c,
Adss2, Afap1l1, Afdn, Agtpbp1, Ajm1, Ak6, Akap7, Akt3, Anapc2, Ank3, Ankrd11, Ankrd33b, Ankrd34c, Ano3, Ap1ar, Ap3b1, Ap3m2, Apbb2, Apc, Apln, Apoa2, App, Arap2, Arel1, Arf3,
Arfgef3, Arhgap15, Arhgap20, Arhgap32, Arhgef3, Arhgef9, Arid1a, Ark2c, Arl4d, Arl6ip5, Arnt2, Arpp19, Asap1, Asb1, Asns, Asph, Asphd2, Astn2, Atf4, Atf7ip, Atmin, Atn1, Atp1a1, Atp2a2, Atp2b1,
Atp2b2, Atp6v0e2, Atp6v1h, Atrnl1, Atxn1, Atxn7l3, Atxn7l3b, Auts2, Axin2, B3gat1, B4galt2, Baalc, Bace2, Bag4, Bahcc1, Bank1, Basp1, Bcl11a, Bcl2l2, Bcl9, Bclaf1, Bean1, Bend6, Bex2, Bhlhe40,
Bicdl1, Blacat1, Bnip3, Bod1, Bok, Braf, Brd10, Brd4, Bri3bp, Brinp1, Brsk2, Bsn, Btbd10, Btbd8, Btg2, Btrc, Bzw1, Ca10, Cab39, Cabyr, Hpca, Cacna1b, Cacna1e, Cacna1i, Cacna2d1,
Cacna2d3, Cacnb1, Cacnb2, Cacnb3, Cacnb4, Cacng3, Cacul1, Cadm2, Cadm3, Cadps2, Calb1, Calm1, Calm2, Camk2a, Camk2b, Camk2g, Camk2n1, Camk4, Camkk2, Camsap1, Camta1, Camta2, Cars1, Cask, Catsperz,
Cbfa2t2, Cbln2, Cbln4, Cbx6, Ccdc177, Ccdc85a, Ccn1, Ccn4, Cd34, Cdc25b, Cdc27, Cdc40, Cdc42bpa, Cdc42bpb, Cdc42ep3, Cdh10, Cdh6, Cdh8, Cdk10, Cdk12, Cdk16, Cdk19, Cdk2ap1, Cdk5r1, Cdk5r2,
Cdkl5, Cdkn1c, Cds1, Cds2, Celf1, Cep170b, Cfap206, Cfap97, Chd5, Chn1, Chp1, Chrm1, Chrm3, Chrm4, Chrnb3, Ciart, Ckap5, Clstn1, Cmtm4, Cnih3, Cnksr2, Cnot12, Cnrip1, Cntn1, Col12a1,
Col25a1, Copa, Coq10b, Coro1a, Cplx2, Cpne9, Cracdl, Crhr1, Crmp1, Crtc1, Cry2, Crybb1, Csgalnact1, Csmd2, Csnk1g3, Csrnp3, Ctnna2, Cttnbp2, Ctxn1, Cul9, Cux1, Cyfip2, Cyld, Cyp39a1, Cyp4x1,
Cyp51, D130043K22Rik, Dapk2, Dcaf8, Dcbld2, Dcun1d4, Dcx, Ddit4l, Ddn, Ddx19b, Ddx42, Ddx50, Dennd11, Dgat2l6, Dgkz, Dhrs7, Diaph1, Diras2, Dixdc1, Dlc1, Dlg1, Dlg3, Dlg4, Dlgap1, Dlgap2,
Dlgap3, Dlgap4, Dmtn, Dmxl2, Dnaja2, Dnajb5, Dnajc10, Dnajc21, Dnajc27, Dnajc5, Dnal1, Dock3, Dok5, Dph6, Dpp10, Dpp8, Dpy19l3, Drp2, Drosha, Dscam, Dusp1, Dusp14, Dusp3, Dusp4, Dusp5,
Dusp6, Dusp7, Dync2i2, Dyrk1a, Dyrk2, E2f1, E2f3, Ebf2, Egr1, Egr2, Egr4, Eif1ax, Eif1b, Eif2ak1, Eif4g3, Eif4h, Elapor2, Elfn2, Ell2, Elmo1, Eloc, Elp3, Emsy, Emx2, Endov,
Enpp2, Entpd3, Entrep2, Eny2, Ep300, Hlf, Epb41l1, Epb41l3, Epb41l4b, Epc2, Epha4, Ephb3, Ephb6, Ephx4, Epop, Erc2, Evi5, Exd2, Exoc1, Exph5, Extl1, Extl2, Faah, Fam131b, Fam168a,
Fam168b, Fam171b, Fam217b, Fam241b, Fam43a, Fam78b, Fam81a, Farp1, Fbxl14, Fbxl16, Fbxl18, Fbxo11, Fbxo34, Fbxo41, Fbxo42, Fbxo45, Fbxo9, Fbxw11, Fbxw2, Fcho1, Fgf10, Fgf12, Fgf13, Fgf14, Fhod3,
Fibcd1, Fkrp, Flot2, Flrt2, Flywch1, Fmn2, Fn3krp, Fos, Foxg1, Foxj3, Foxk1, Foxk2, Foxo3, Foxp1, Frmd6, Frrs1l, Frs2, Fry, Frzb, Fst, Fxyd7, Fyttd1, Fzd10, Fzd3, Gabarapl1,
Gabra1, Gabra3, Gabra4, Gabrb3, Gabrg2, Garnl3, Gatad2b, Git1, Glrb, Glrx2, Gna11, Gnai1, Gnb1, Golga2, Golga7b, Gopc, Gosr2, Gp1bb, Gpd1l, Gphn, Gpm6a, Gpr135, Gpr158, Gpr26, Gramd2a,
Grb10, Gria2, Gria3, Gria4, Grid1, Grid2ip, Grin1, Grk2, Grk5, Grm2, Grm3, Gsk3b, Gtf2ird2, Gtpbp3, Gtpbp4, Gucy1a1, Hace1, Hdac9, Heca, Hectd4, Hecw1, Hecw2, Helz, Herc1, Herc2,
Hipk4, Hira, Hivep1, Hivep3, Hkdc1, Hnrnpa3, Hnrnpd, Hnrnph2, Hnrnpr, Hnrnpu, Hnrnpul2, Homer2, Hs6st2, Hsf4, Htr1a, Htr7, Hunk, Iars2, Ibtk, Icmt, Igfn1, Il36rn, Impact, Ing1, Ing2,
Inhbb, Inka2, Inpp4a, Ipcef1, Iqsec2, Irak1bp1, Irs2, Isca1, Itfg1, Itpka, Itpr1, Jade1, Jade2, Jag2, Jakmip2, Jcad, Jph1, Jph3, Jph4, Junb, Kalrn, Kbtbd11, Kcna2, Kcnab2, Kcnb1,
Kcnb2, Kcnc3, Kcnc4, Kcnd2, Kcng2, Kcng3, Kcnh3, Kcnh4, Kcnh5, Kcnh7, Kcnip2, Kcnip4, Kcnj3, Kcnj9, Kcnk12, Kcnk4, Kcnk9, Kcnma1, Kcnq4, Kcnq5, Kcns1, Kcnt2, Kcnv1, Kctd1, Khdrbs1,
KIAA0825, KIAA1217, KIAA1549L, Kif1a, Kif1b, Kif27, Kif5a, Kifap3, Kifbp, Kifc2, Kirrel2, Kitl, Klc2, Klf13, Klf7, Klhdc2, Klhdc3, Klhl23, Klhl32, Klhl34, Kpna3, Krt222, Ksr2, L1cam, L3hypdh,
L3mbtl4, Lamp5, Lancl1, Larp4b, Lasp1, Lemd3, Lhx5, Lingo1, Lingo2, Lmbr1, Lmbrd1, Lmtk2, LOC728743, Lratd1, Lrfn1, Lrfn5, Lrp3, Lrrc20, Lrrc4, Lrrc4c, Lrrc55, Lrrc7, Lrrc8b, Lrrcc1, Lrrfip2,
Lrrn1, Lrrn3, Lrrtm2, Lrrtm4, Lrtm2, Lsamp, Ltbp4, Ltk, Ly6e, Lzts1, Lzts3, Maco1, Macrod2, Bap1, Magi2, Mal2, Man2a1, Mansc1, Map1a, Map1b, Map2k4, Map3k5, Map6d1, Map7d2, Map9,
Mapk1, Mapk10, Mapk11, Mapk14, Mapk9, Mapre2, Mapre3, Mapt, Mark1, Mark2, Mast1, Mast3, Mat2b, Matr3, Mb21d2, Mbnl2, Lpcat4, Mcm8, Mdfic2, Mdga2, Med13l, Mef2c, Megf9, Mest, Mfge8,
Mfn2, Mgll, Mgst3, Micu3, Minar2, Mink1, Mkx, Mlip, Mllt6, Mmd, Mn1, Mnt, Mob4, Pfn2, Mpp2, Mrap2, Mras, Mrpl50, Msrb3, Mtcl1, Mtpn, Mturn, Mtus2, Mycbp2, Myh10,
Myo18b, Myo1b, Myo1h, Myo5a, Myo9a, Myod1, Nab2, Nacc1, Nalcn, Nanos1, Nap1l1, Nap1l2, Nap1l3, Napg, Narf, Nars1, Nat8l, Nbea, Ncald, Nckap1, Ncor1, Ndfip1, Ndrg3, Necab3, Nectin1,
Nefl, Nefm, Negr1, Nell1, Neu2, Neurl1b, Neurl4, Neurod6, Nfe2l1, Nfic, Nfix, Nfyb, Ngef, Nhsl3, Nkiras1, Nlgn2, Nlk, Arc, Nol4, Nol4l, Nova1, Nova2, Npas2, Nptn, Npy1r,
Nr1d1, Nr2c2, Nr2f1, Nr3c1, Nr4a1, Nr4a3, Nrarp, Nrg1, Nrg3, Nrgn, Nrxn1, Nsd2, Nuak1, Nudcd3, Nudt14, Nudt3, Nudt4, Nup43, Nyap2, Ociad1, Oga, Ola1, Omg, Opa1, Opcml,
Opn3, Orc4, Osbp, Osbpl1a, Osbpl3, Osbpl5, Oscp1, Otof, Otud1, Oxr1, Pacsin1, Pak5, Pakap, Pamr1, Panx2, Parva, Pcdh10, Pcdha7, Pcdha9, Pcdhac2, Pcdhb14, Pcdhb2, Pclo, Pcmt1, Pcsk2,
Pde8b, Pdp1, Pds5b, Pdzd8, Per1, Per2, Per3, Pex16, Pex19, Pfdn2, Pgm2l1, Pgr, Phactr1, Phactr3, Phaf1, Phf10, Phf20, Phf21b, Phf24, Phospho1, Phyhip, Pianp, Pias1, Pibf1, Pip4k2b,
Pip5k1c, Pitpna, Pitpnm2, Pknox2, Plaat1, Plcb1, Plcb4, Plcd3, Plch1, Plch2, Pld3, Plec, Plekha6, Plekha7, Plk3, Plk5, Plpp6, Plppr5, Plxnd1, Pnkd, Pnma2, Pnma3, Pnma5, Polr1a, Pomk,
Pou3f1, Pou6f1, Ppara, Ppfia3, Ppil4, Ppm1a, Ppm1g, Ppm1k, Ppm1l, Ppme1, Ppp1r7, Ppp1r9a, Ppp2r2a, Ppp3ca, Ppp3cb, Ppp3r1, Ppp4r4, Prdm8, Prickle1, Prickle2, Prkacb, Prkar1b, Prkcb, Prkce, Prkcz,
Prmt8, Prrc2a, Prrc2b, Prrg3, Prrt2, Prss54, Prune2, Psd, Psd3, Psen2, Ptk2b, Ptpn3, Ptprt, Purb, Qtman, R3hdm1, R3hdm2, R3hdm4, Rab11fip4, Rab14, Rab18, Rab40c, Rab6a, Rab6b, Rad23b,
Ralgps1, Ralyl, Rap1gds1, Rapgef1, Rapgef4, Rapgefl1, Raph1, Rasal2, Rasgef1b, Rasgrf2, Rasgrp4, Rassf3, Rbfox1, Rbfox3, Rbm24, Rbm34, Rbsn, Reep2, Reep5, Reep6, Reps2, Rexo1, Rflnb, Rgs4, Rgs6,
Rgs7, Rhobtb2, Rims1, Rims3, Riok1, Rnd1, Rnf10, Rnf112, Rnf130, Rnf169, Rnf208, Rnf214, Rnf220, Rnf223, Rnf24, Rnf6, Rorb, Rpe65, Rph3a, Rprd2, Rpsa, Rpusd1, Rpusd3, Rspo1, Rtn1,
Rtn3, Rtn4, Rtn4r, Rusc1, Ryr1, Cabp1, Samd3, Samd4b, Satb2, Sbno1, Scamp1, Scamp5, Scaper, Scmh1, Scn10a, Scn2a, Scn3a, Scn8a, Scrn1, Scube1, Sdcbp2, Sema4f, Sema5a, Sema7a, Senp2,
Septin11, Septin5, Septin6, Septin7, Septin8, Serpine3, Sestd1, Set, Setd2, Sgip1, Sgtb, Shank1, Shank3, Simc1, Sipa1l1, Slc12a5, Slc17a6, Slc1a6, Slc23a2, Slc24a3, Gda, Slc25a23, Slc25a32, Slc25a37, Slc25a51,
Slc26a8, Slc30a3, Slc30a4, Slc60a1, Slc7a1, Slc8a2, Slc9a5, Slf1, Slitrk1, Slitrk2, Slitrk5, Smarca2, Sms, Smurf1, Smyd3, Snap25, Snapc1, Snrpc, Snrpd1, Snrpd3, Snrpn, Sobp, Socs2, Sod2, Sorbs2,
Sort1, Sowahb, Spag6, Spast, Spata2, Spire1, Spns1, Spock1, Spred2, Spry2, Spry4, Spryd3, Sptssb, Src, Srpk1, Srpk2, Srrm4, Sstr2, Sstr3, Ssx2ip, Stard8, Stau2, Stc1, Stim2, Strn4,
Stx1a, Stx1b, Stx6, Stxbp1, Sugt1, Sult4a1, Sun1, Syne1, Synpo, Syp, Syt1, Syt16, Sytl2, Tanc2, Tbc1d30, Tbc1d9, Tbl1xr1, Tbr1, Tceal9, Tcerg1, Tecpr2, Tent4a, Tfrc, Them6, Tle6,
Tlk1, Tmcc1, Tmed8, Tmem121b, Tmem132b, Tmem132d, Tmem132e, Tmem14a, Tmem178b, Tmem181a, Tmem196, Tmem240, Tmem250, Tmem255a, Tmem44, Tmem8b, Tmx4, Tnfrsf8, Tnik, Tnrc18, Tomm20, Tomm34, Tpd52l1, Tppp, Tprg1l,
Trak1, Trappc13, Trappc2, Trappc6b, Trerf1, Trib1, Trib2, Trim23, Trim33, Trim37, Trim44, Trim66, Trp53bp1, Trpm4, Trpv6, Trrap, Tsnax, Tspoap1, Tspyl4, Tspyl5, Ttbk2, Ttc19, Ttc3, Ttc7b, Ttc8,
Ttc9b, Ttl, Ttll7, Ttpal, Tub, Tubgcp2, Tusc3, Twist2, Tyro3, U2surp, Ubald1, Ube2d3, Ube2f, Ube2n, Ube2o, Ube2q2, Ube2ql1, Ube2v1, Ube3b, Ubr3, Ucn, Uggt2, Umad1, Unc13a, Unc5d,
Unc80, Upf2, Uri1, Usf3, Usp14, Usp7, Uxs1, Vars1, Vasn, Vdac1, Vegfa, Vldlr, Vps33a, Vps50, Vsig2, Vsnl1, Vxn, Wasf1, Wdr17, Wdr74, Wdr77, Wipf2, Wnt4, Wnt9a, Wsb2,
Wwc2, Yaf2, Yars1, Ythdc2, Zbtb18, Zbtb33, Zbtb46, Zbtb47, Zbtb7c, Zbtb8a, Zc2hc1a, Zc3h12b, Zc3h13, Zc3h15, Zc3h7b, Zdhhc2, Zdhhc23, Zdhhc8, Zer1, Zfhx4, Zfp106, Zfp148, Zfp239, Zfp296, Zfp316,
Zfp354b, Zfp46, Zfp532, Zfp609, Zfp638, Zfp655, Zfp668, Zfp697, Zfpm1, Zfyve28, Zfyve9, Zmat4, Zmiz2, Zmynd11, ZNF184, ZNF221, ZNF236, ZNF280B, ZNF777, ZNF853, Znrf1, Zrsr2, Zscan26

Study: GSE211983
